Gene list: PAM
Species: Homo sapiens
Database: Harmonizome dataset CM4AI KOLF21J CRISPRi Gene Perturbation Atlas
Description: peptidylglycine alpha-amidating monooxygenase. This gene encodes a multifunctional protein. It has two enzymatically active domains with catalytic activities - peptidylglycine alpha-hydroxylating monooxygenase (PHM) and peptidyl-alpha-hydroxyglycine alpha-amidating lyase (PAL). These catalytic domains work sequentially to catalyze neuroendocrine peptides to active alpha-amidated products. Multiple alternatively spliced transcript variants encoding different isoforms have been described for this gene but some of their full length sequences are not yet known. [provided by RefSeq, Jul 2008] (NCBI Entrez Gene Database, 5066)
Set type: gene perturbation
Association: gene-gene perturbation associations by differential expression of gene A following perturbation of gene B
Measurement: gene expression by RNA-seq

Increased expression (215):
ART4, WDR97, ANKS4B, INHBC, WAS, DDX60L, RIPPLY2, TMEM86B, HERC1, GPR149, PTGFR, FBXO39, TGFB2, ZFYVE27, PTGS1, UNC13C, WNT2, ADRB1, ABRA, PI16, A4GALT, DUXB, AKR1C2, ZEB2, SLC6A3,
UHMK1, SLC22A16, MBNL3, TMPRSS11F, TMPRSS11E, RNF17, CD5, SOX1, PDE6A, FGF21, ADRB2, PON1, TCAF2, FAM221B, ADAMTSL5, SHD, PNOC, GNAQ, IL2RG, MPL, HCRTR2, TMEM151A, ATP1B3, OSGIN1, PNMA5,
PERM1, LRRC52, APOA2, CEP295NL, ASB17, OLFM4, SLX1A, PRB4, LRTM3, GOLGA6L7, TYROBP, CLDN14, CXCL13, SPEM1, TCERG1L, RNF227, POM121L2, CSGALNACT2, MIOX, H1-6, H3-5, FAM90A11, SPMAP2L, OR2I1, LY6S,
C19orf85, PNMA8C, CALHM4, IHO1, CCN6, ANGPTL8, C10orf53, ARMCX5-GPRASP2, ZNF257, TLR7, PRKCD, C1orf162, CYP3A4, PTP4A1, CATSPER3, LIX1, SCN10A, GAS1, SLC12A3, STK24, GATA1, MROH5, LTB, RBPMS, TMEM117,
LRRC71, HAL, C7, NR0B1, PIWIL3, ZSWIM2, MYO1A, PRSS54, C11orf97, ZNF783, PCP2, CYP2A6, TBC1D10C, TDRD10, NPFFR1, PSKH2, TTC9B, GPR12, EFCAB3, EDN3, ZNF670, TSPAN32, SPRN, FCN3, ZNF474,
LRRC32, TMCC3, GRIN1, OR56A3, DRD2, NIF3L1, URAD, CLEC1A, TSPAN19, CLMP, GJB6, DIAPH2, ADAM18, CLEC18A, EOMES, GALNTL5, CLEC1B, HAND2, OTOP1, PRR23A, TAT, PCDH17, MDGA1, SVOP, TBX1,
LY96, TSR2, RASL11B, PHOX2A, DMTN, RPEL1, DNAH8, NKPD1, TAS2R41, PADI4, LARP1B, FRMPD1, GHRH, FOXP3, ZNF648, AMPD1, MYL7, SLC22A6, LOC102724877, DHX35, PANO1, CPLX4, TPRX1, PSD2, DMRTC1,
ANKRD2, GLT6D1, HECW2, LPAR5, GPBAR1, C9orf57, CD8A, ANKRD33, GTF3A, VCAM1, PRAP1, TMEM86A, TRIM29, CYP2S1, ANKRD12, RBMS1, CCNYL1, PYROXD1, EML3, NDUFS7, SRGAP1, TTC32, PRH1, RSL1D1, CORO2B,
KIRREL1, RNF44, PDPK1, IPPK, ERO1A, SPTB, PRR3, CASC3, OLFML2B, PNN, ZNF114, SEMA3E, GLMN, RIOK2, SLC22A3

Decreased expression (116):
SHMT1, LCP1, ENPP2, PAM, ALG2, CTDNEP1, MRPL52, ARFGAP1, RPS14, PCDHB12, CUEDC2, PHLDA3, PRDM4, MAP3K10, KLF12, EEF1G, HACD3, RYR3, SDHB, TRAF1, GLYR1, ALOX12, WRNIP1, HDIP1, ARHGAP40,
SDR42E1, TMEM263, GFUS, KCNN2, HPCA, PCNX1, GRHPR, UNG, SLC13A3, MRPL2, COQ5, MBD6, HARBI1, TTLL10, NPY5R, SSBP1, ZNF263, SMIM36, APTX, UBE2V2, FAM86B2, MFAP3, ZBTB16, SLC25A45, GPR83,
CLDN5, CATSPER4, LTBP3, SCRT2, SMIM45, LEF1, C6orf118, PLEKHG7, FOXI2, HES3, LONRF3, MRO, RELN, CIRBP, NELFA, DIAPH1, MAMLD1, MAPK8IP2, CHAD, CAMK2A, S100A14, ANKDD1B, OCM, SMYD5, DNAH2,
SULT6B1, HUS1B, SYNGR3, TRAPPC9, HNRNPA1, SENP3, ATP5PF, PHACTR1, ERC1, IFT38, SLC25A30, RELL1, NUMBL, HMGN1, SMAD4, IL27RA, FBXO46, ACTR5, ERBB3, ADAMTS19, TRAPPC14, RNF123, DYRK3, ELL3, TTLL9,
C3orf49, DDR1, PNP, CCNA1, TRPV2, KCNK10, CCZ1, SCARF1, MYOCD, SNRPF, CEP78, SNRPD1, BNIPL, FAM186B, PPP2R1B, BCL10
